# CDK5 knockdown 96h A375

Organism: Homo sapiens
Source: Enrichr library L1000 Kinase and GPCR Perturbations
Set type: genes differentially expressed after knockdown, knockout, mutation or overexpression of the named gene
Resource: https://clue.io/

Up-regulated or higher (300):
ABCA7, ABHD8, ADAM18, ADAM3A, ADGB, ADRA1A, ADRA1B, AFF3, ANKS1B, AP4M1, APOBEC3C, ARHGDIG, ATP2B3, ATXN2L, BAIAP3, BAZ2B, BCO1, BPESC1, BTG4, BTN2A2, BTN2A3P, C1orf35, CA5B, CABP2, CAMK2G,
CAMSAP1, CAPN15, CARD9, CCAR2, CCDC144A, CCDC70, CCHCR1, CCL17, CEP164, CFAP43, CFAP44, CHD5, CHD9, CHRNA4, CIITA, CLUL1, CNTRL, COX10, COX4I1, CPEB3, CR1, CROCCP3, CRYGA, CYP2A7P1, CYSLTR1,
DGKE, DHX34, DLGAP4, DLX4, DNAJC11, DOC2A, DRD3, DVL2, EFNA2, EFR3B, ELOA2, EMSY, FAM224A, FBXO4, FGF3, FLJ13224, FLJ20712, FOXB1, FOXL1, FRMPD4, GCKR, GIPR, GLP1R, GLRA3, GNGT1,
GNRH1, GPATCH8, GPR135, GPR4, GPR50, GRIN2D, GRIP1, GTPBP10, H2AC16, H2AX, H2BC15, H4C13, H4C7, HAUS5, HCN2, HCN4, HCRTR1, HES2, HEXA-AS1, HS3ST3B1, HSF4, HTR7P1, HYDIN, ICAM4, ID2B,
IDI2-AS1, IFNA6, IGH, IGHV5-78, IL17A, IQCK, IRGC, KCNH1, KCNQ4, KDM4A, KHDRBS1, KIAA0319, KIF22, KIF25-AS1, KIR3DX1, KLF8, KLHL22, KLHL23, KNL1, KRT37, KRTAP4-7, LBX1, LILRA6, LINC00115, LMTK1,
LOC100287483, LOC145678, LOC155060, LOC1720, LOC202181, LOC257152, LOC284244, LOC441204, LOC57399, LOC646934, LOC730227, LPAL2, LRRC14, LY6G6E, MAGEB3, MAGEB4, MAGIX, MAPK8IP3, MAU2, MBL1P, MCF2, MED20, MED23, MED25, MGAT4C,
MLL4, MOS, MSH4, MTNR1A, MTUS2, MYO7A, NCAPH2, NDST2, NEU2, NEUROD4, NFYC, NISCH, NKX3-2, NMUR1, OR2B6, OR7C1, P2RX2, PAX3, PBX2, PCDHB17P, PCDHGA11, PCGF3, PDAP1, PDE11A, PDE5A,
PDX1, PDZD7, PHLDB1, PIWIL1, PKD1, PLCB3, PLCH1, PLEKHH3, PNMT, POLR2A, PP14571, PPP5C, PRDM8, PRELID3A, PRIM2, PRKAA2, PRKAR1B, PRMT8, PRPS1L1, PRSS53, PSORS1C1, PTGS2, PTTG2, RAB40AL, RAB9BP1,
RAD52, RBBP9, RBMXL2, RCVRN, RECQL4, RFPL1, RIBC2, RIF1, RMI1, RNF32, RPL12, RPL13, RPL18, RPL3, RPL7, RPS19, RS1, S100A5, SACK1E, SCARF1, SCTR, SDHA, SDHAP1, SEC14L3, SIN3B,
SLC25A21, SLC25A30, SLC25A42, SLC2A4, SLC49A3, SLC9A5, SLCO5A1, SMAD5-AS1, SMG6, SMG7-AS1, SOCS1, SOX4, SPACA1, SPAM1, SPATA31C2, SPIN2A, SRRT, STAMBPL1, STMN3, SYT5, TAF1C, TAF6, TAP2, TBC1D22B, TBX4,
TBX6, TCP10L3, TEDC2, TEX15, TEX41, TIA1, TIMELESS, TJAP1, TLL1, TLR6, TLX2, TMLHE, TNFSF18, TNP2, TNPO2, TRGV5, TRIM48, TRMT44, TRPC5, TRPM1, TTLL3, TUBG2, TULP1, UBA6, UCP3,
ULK2, USH2A, USP34, VHL, VN1R1, VPS52, VPS53, WNT1, WNT8B, XCR1, ZBTB33, ZBTB48, ZBTB7C, ZFP2, ZFYVE16, ZNF177, ZNF280D, ZNF355P, ZNF391, ZNF442, ZNF518A, ZNF76, ZNF771, ZNF780B, ZPR1P1

Down-regulated or lower (300):
TAS2R7, POP5, IFNW1, CHRNE, ATP6V0B, SLC6A7, KIR2DL4, ZHX3, DCAF1, IFNA7, RPS10, CSN2, SPATA6L, EXOC6B, BMP8A, FAM153A, RER1, SARDH, ART4, LOC100131532, PDCD2, PRKACG, SLC9A7, LOC100130331, NF2,
RGSL1, MEP1B, RPS18, TRPM6, SLC38A3, C13ORF41, CYP2U1, LOC441601, UST, ASPSCR1, USP2, STAMBP, COQ8B, DAB1, SLC9A3, FOSL1, ONECUT1, VAC14, CDC14A, NUDT7, CACNA1I, GML, TUB, DUSP9, ACSBG2,
P2RY4, DDO, KIR2DL1, RNF10, ARFIP2, CADM3, OR2C1, KLHL35, INSRR, SPCS3, FSCN3, DENND6B, PTPRJ, CHRM4, HAUS2, LOC100131825, RPL32, RPH3A, GSN-AS1, TRMT61A, PRKG1, WNT6, KRT35, NEK1, KCNJ5,
MGAT5, NPFFR1, NR1I3, CHRM2, DCAF4, PROX1, TAF12, ASB1, FAM182B, LPGAT1, CALU, DRD2, RNF17, ACKR2, TMCO1, RPLP0, CYP19A1, OR7A17, GABRQ, PRELP, ADCYAP1R1, HABP4, SDHB, RRP1, LOC729164,
ADSS2, RBFA, PLA2G2E, IBA57, NOP14-AS1, AATF, MTNR1B, ULK4, DGCR11, ZNF79, TMEM143, IGF1R, GPR12, AOC2, DKFZP434A062, ST3GAL2, TUBA8, ATG10, ADAM20, IL12RB1, PVT1, ERP44, COL19A1, ZNF484, MEPE,
LIM2, WRNIP1, PSMD4, SSX3, ARHGEF15, RUNX2, HTR1A, FOXP3, PTPN14, FBXO22, SLC19A4P, TNRC6B, SUMO1, SLC5A4, IL36A, TAF1, SSTR1, RPS13, LRRC3, PPIA, STK17A, FASLG, KRTAP2-4, RHEB, SMPD1,
IFNA17, CCL16, ZNF335, SLC12A4, HOXA3, ZNF44, CNGA1, NAGLU, NMBR, TSG101, RPS27, ZMAT4, KLHL20, PHEX, HIF1AN, PRRX1, MLN, GPATCH4, RPS15A, OR3A3, ADAMTS6, DNAJC16, AGFG1, TEX13B, SLC35D1,
DGCR5, BMP6, ADAMTS7, B4GALNT1, MAGEC1, HFE, RPL41, KRT76, WSCD2, PKDREJ, IGHG1, GUCA1B, HOXC5, PRKAB2, MAGEC2, SLC5A2, SLC34A1, AMBN, EDA, RORC, MSI1, SBNO1, SP3P, CPLANE2, KANK1,
NTNG1, PRRG3, G6PC2, FDFT1, SHC3, LARGE1, AMELY, ETFB, CNNM2, TAS2R13, TSPY1, RPL9, CPNE6, PPP2R2B, HTR7, RASSF8, POU3F4, MAPK4, QPCTL, TRMO, KCNIP2, BIN3-IT1, OR12D3, OR1F1, MKRN3,
NOL10, GNAT2, HTR4, PHAF1, MTTP, BLMH, SLC24A2, RREB1, KIR2DS5, TCP11, RPLP1, RPS3A, IFNA4, OR6A2, RPL23A, GRK1, CHAT, TPTE, HNF4A, BECN1, GOSR2, HEATR1, OR2H1, AFF2, SSR1,
IFNA2, KLF12, PRO2964, SAG, DNAJB12, RPS24, GJB4, SHCBP1L, ILK, GNL3L, SLC6A5, PUF60, YY1, OR5I1, FTSJ1, LOC100288594, DPH2, PSG11, HSD17B4, H2AC4, HIF1A, PCDHGB5, SNRPD3, SLC68A1, CCR8,
MYO3A, COPZ2, PROP1, RPL27, SNTB1, NRL, FRMD1, RPL30, SLC35E1, ARHGEF38, VWA7, EEF1A1, TAS2R16, LRRC40, ITGB3, OCLM, CYP3A43, PACC1, H1-6, FAM114A2, COL4A4, BAG5, NIPSNAP1, CDH15, PAPPA2
